Gene set: CB-99-OG76_0.1uM
Species: Homo sapiens
Database: Harmonizome dataset NIBR DRUG-seq U2OS MoA Box Gene Expression Profiles
Description: Dose=0.1uM (Novartis)
Set type: drug perturbation
Association: gene-drug perturbation associations by differential expression of gene following drug perturbation
Measurement: gene expression by RNA-seq

Increased expression (123):
TMEM258 RPLP2 FAU RPLP1 PSMB6 S100A2 POLR2L ROMO1 PSMB3 RPS15 UBC RPS27 MRPL52 RPL36 NDUFA11 LGALS1 SNRPD2 NME1 UQCR10 RPL28 SSR4 RPS15A TMSB10 UBA52 BLVRB
ATP5MF MT2A ANAPC11 RPS10 ATOX1 UBL5 ATP5MC1 NAA38 IFITM3 PFDN5 RPLP0 C19orf33 COX6A1 RPL13A MTLN COX5B OST4 TMEM256 MRPL41 TIMM10 RPL35A CENPX JPT1 S100A6 NDUFA9
RPL18A RPS19 RPS2 C19orf53 LAMTOR4 RPL18 NDUFB11 RPS9 DDTL SNU13 TZMP1 NDUFA13 CCDC142 LAGE3 RPL41 GSTP1 MRPL14 ELOB GPX4 NDUFS7 UQCRQ RPL37 CISD3 RPP21 LSM7
COX7A2 COX6B1 NHP2 LAMTOR1 NDUFB10 NDUFC2 MZT2B RPL35 DGCR6L DMAC1 RPS5 NDUFA3 RPS17 GUK1 RPL7A RPS26 TSTD1 MZT2A ECI1 EIF3K MSRB1 BOLA2B FTL BCL7C RPS21
FOXP1 SSNA1 MRPS21 OAZ1 TMEM205 NDUFB7 RPL15 ZNF593 RPS16 NDUFB9 MRPL40 RPL19 GSTO1 NDUFAF8 POLR2I POLR2J PGP ZNRD2 NDUFS6 COX4I1 CNFN VPS28 UBB

Decreased expression (6):
- NFKBIA (NFKB inhibitor alpha)
- HNRNPA2B1 (heterogeneous nuclear ribonucleoprotein A2/B1)
- SF3B6 (splicing factor 3b subunit 6)
- KTN1 (kinectin 1)
- COL1A1 (collagen type I alpha 1 chain)
- PALLD (palladin, cytoskeletal associated protein)
